# SURF6

Organism: Homo sapiens
Source: CM4AI KOLF21J CRISPRi Gene Perturbation Atlas, Harmonizome

Up-regulated genes (347):
AAMDC, ABCA10, ABCC11, ABHD2, ABHD4, ACCS, ACLY, ACTRT3, ADAMTSL3, ADAT3, ADGRA2, ADGRB1, ADGRF3, ADIRF, AHNAK2, AHSP, AIFM2, AKAP14, AKR1C1, AKR7A3, ALG10B, AMPD2, ANGPTL4, ANKLE1, ANKRD30BL,
ANKRD31, APC2, APLN, AQP4, ARC, ARSA, ASGR2, ASMT, ATG16L2, ATP1B1, ATP5F1C, ATP8B3, ATXN7L2, AURKC, BAAT, BEGAIN, BHLHE41, BLNK, BLTP1, BMI1, BOC, BORCS6, BST1, BTBD19, BTBD6,
C11orf52, C16orf86, C19orf38, C1D, C3orf80, C6orf118, C9orf78, CARD11, CARD14, CASQ1, CCDC27, CCDC71, CCDC74B, CD82, CDH10, CDH6, CENPO, CEP97, CFAP300, CFD, CHST5, CLDN18, CLEC4G, CNGB1, COL12A1,
COL4A4, COL9A2, COMT, CR1, CR1L, CRAT, CREG2, CROCC, CRTC2, CSAG3, CSPG5, CTSK, CTU1, CXCL5, DCAF8, DCDC1, DCLK3, DECR1, DEK, DEPDC1, DIABLO, DIP2A, DNAAF10, DNAH5, EBF1,
EEF1AKMT3, EFCAB5, EFHC2, EGFL6, EID3, EIF2AK4, ELP4, EPG5, EQTN, ERICH6, ERN2, ESAM, EXOSC7, F12, F2RL2, FBXO48, FGF18, FGF19, FKBP3, FLT3, FLVCR1, FOXO6, FST, FZD4, GCK,
GDA, GEMIN8, GIN1, GLI4, GNAI2, GNAZ, GNB1, GOLGB1, GTF3C2, GTSF1, H3C13, HADHA, HAUS4, HBP1, HCN2, HELZ2, HGH1, HIGD1C, HKDC1, HMX2, HOOK1, HROB, HTR3A, ICAM1, IL32,
INKA1, IQCE, IQCN, JAKMIP3, KBTBD12, KDM8, KIAA1614, KIF13B, KLHL1, KLHL32, LAT, LAYN, LCAT, LCN12, LCTL, LENG9, LHCGR, LOXL4, LRRC73, LRRC8E, LYG1, LYL1, MAD1L1, MAGEA4, MAGOHB,
MAP7D2, MAPT, MARK4, MCOLN3, MCUR1, MEIS2, MFSD2B, MFSD6L, MICOS10-NBL1, MIMS2, MITF, MORN2, MPND, MR1, MRPL9, MRPS25, MRPS7, MTNR1A, MUC20, MYH1, MYOZ1, MYT1L, NDST3, NDUFV2, NETO2,
NINJ2, NLRP3, NOSTRIN, NPHS1, NPIPB15, NPIPB7, NPPC, NRBP2, NRP1, NSMCE3, NUDT17, OCA2, OFD1, ONECUT1, OPRK1, OVCH2, P4HA2, PADI2, PCDH17, PCDHB12, PCDHB7, PCSK1N, PCSK4, PDIA2, PGAP6,
PHB1, PIGA, PIK3R3, PLAC8, PLLP, PNCK, PNLIPRP1, POLR1E, POLR3K, POMK, POMP, PPEF1, PRB2, PRCD, PRM1, PRR15, PRRG2, PRRG3, PSD3, PSMD14, PSTPIP1, PTGER3, PTGES3, PTGR3, PTPN5,
PYCR3, PYGM, PYGO1, RAB40A, RALB, RBM11, RFESD, RGS19, RHBDL1, RNF128, ROBO1, RPS14, RRM1, RTL10, SAMD13, SBK2, SCD5, SCIMP, SEMA3B, SERINC2, SHISA3, SIGLECL1, SIK1, SLA2, SLC10A1,
SLC1A4, SLC25A45, SLC4A9, SLC5A8, SLC6A1, SLC6A12, SMCO2, SMIM10, SMIM5, SMPD2, SMTNL1, SNED1, SNRPA, SNX21, SOX18, SPATA18, SPDYE4, SPHK1, SPI1, SPINT3, STARD4, STARD5, SYPL2, SYT11, SYT7,
TAF5, TAF6, TCEAL3, TDRD1, TEX46, TFCP2L1, THNSL1, TMEM151B, TMEM18, TMEM184A, TNFRSF1B, TNN, TOMM5, TP63, TRAF1, TRIM69, TSHZ1, TSNAX, TTC6, TTLL11, TUBA1A, TUBA1B, TUBG1, UGT3A1, UPP2,
UQCR10, VPS13D, WDR77, WFDC10B, YAF2, YPEL4, YY2, ZBTB8B, ZKSCAN1, ZNF121, ZNF133, ZNF219, ZNF317, ZNF324, ZNF331, ZNF385A, ZNF443, ZNF490, ZNF804B, ZNF823, ZNF853, ZXDB
